Organism: Mus musculus
Source: Enrichr library HDSigDB Mouse 2021
Set type: gene signatures collected for Huntington's disease research
Resource: https://www.hdinhd.org/

Genes (37):
Dpep1, Pcsk9, Mipol1, Col1a1, Wt1, Pdgfb, Ltbp1, Wnt4, Fbln5, Tnxb, Slc1a5, Htra3, Emp1, Podn, Olfml3, Ccdc3, Srebf1, Adamtsl3, Capn6, Adamtsl2, Tcf21, Mmp2, Rbp1, Gpx3, Loxl1,
Tril, Dclk2, Ackr3, Galnt11, Tnfrsf19, Smoc2, Fam180a, Adamts2, Mettl27, Htra1, Dpt, Esm1

Gene set: Up-regulated Genes In The Liver Of 10 Mon HD Q140 Mice Vs Q20 GSE78273
Study: GSE78273
